Organism: Homo sapiens
Source: Enrichr library LINCS L1000 Chem Pert
Set type: genes differentially expressed after treatment with a drug or compound
Resource: https://clue.io/

Up-regulated or higher (62):
- TM4SF1 (transmembrane 4 L six family member 1)
- CLEC1B (C-type lectin domain family 1 member B)
- DYRK4 (dual specificity tyrosine phosphorylation regulated kinase 4)
- ALDOA (aldolase, fructose-bisphosphate A)
- NOTCH1 (notch receptor 1)
- CDC14A (cell division cycle 14A)
- SASH3 (SAM and SH3 domain containing 3)
- KCND3 (potassium voltage-gated channel subfamily D member 3)
- ZWILCH (zwilch kinetochore protein)
- TOX (thymocyte selection associated high mobility group box)
- APOE (apolipoprotein E)
- TMEM144 (transmembrane protein 144)
- TJAP1 (tight junction associated protein 1)
- DNAJC6 (DnaJ heat shock protein family (Hsp40) member C6)
- ELF5 (E74 like ETS transcription factor 5)
- CNOT3 (CCR4-NOT transcription complex subunit 3)
- ITSN1 (intersectin 1)
- KLHL26 (kelch like family member 26)
- HMOX1 (heme oxygenase 1)
- L1CAM (L1 cell adhesion molecule)
- SFRP1 (secreted frizzled related protein 1)
- PRNP (prion protein (Kanno blood group))
- HAVCR1 (hepatitis A virus cellular receptor 1)
- UCP3 (uncoupling protein 3)
- MAN2B1 (mannosidase alpha class 2B member 1)
- ATP2A3 (ATPase sarcoplasmic/endoplasmic reticulum Ca2+ transporting 3)
- DTNA (dystrobrevin alpha)
- MAP7D3 (MAP7 domain containing 3)
- H2AC11 (H2A clustered histone 11)
- TBC1D1 (TBC1 domain family member 1)
- JMJD7 (jumonji domain containing 7)
- CEP104 (centrosomal protein 104)
- SIGLEC8 (sialic acid binding Ig like lectin 8)
- DNMT1 (DNA methyltransferase 1)
- ZNF83 (zinc finger protein 83)
- FPGS (folylpolyglutamate synthase)
- RGS9 (regulator of G protein signaling 9)
- AKT3 (AKT serine/threonine kinase 3)
- CNOT8 (CCR4-NOT transcription complex subunit 8)
- ZNF821 (zinc finger protein 821)
- TATDN2 (TatD DNase domain containing 2)
- DYNC1LI1 (dynein cytoplasmic 1 light intermediate chain 1)
- IFT20 (intraflagellar transport 20)
- AFF1 (ALF transcription elongation factor 1)
- GPER1 (G protein-coupled estrogen receptor 1)
- IL22RA1 (interleukin 22 receptor subunit alpha 1)
- PTGDR (prostaglandin D2 receptor)
- CCND2 (cyclin D2)
- KRT31 (keratin 31)
- BCAR3 (BCAR3 adaptor protein, NSP family member)
- IGHM (immunoglobulin heavy constant mu)
- NTRK2 (neurotrophic receptor tyrosine kinase 2)
- KIF5C (kinesin family member 5C)
- CXCL2 (C-X-C motif chemokine ligand 2)
- IFI44L (interferon induced protein 44 like)
- AAK1 (AP2 associated kinase 1)
- TCF12 (transcription factor 12)
- KCNJ5 (potassium inwardly rectifying channel subfamily J member 5)
- TMEM106C (transmembrane protein 106C)
- SMYD3 (SET and MYND domain containing 3)
- DTL (denticleless E3 ubiquitin protein ligase adapter)
- MACO1 (macoilin 1)

Down-regulated or lower (33):
ADCY2 AGL ALDH3B1 APOC4 ARFGAP1 ASGR2 ATG3 ATP6V0C ATXN7L1 BABAM2 CACNB1 CBFA2T2 CHPF2 CIB2 COL18A1 CPS1 CYP2A6 DDR1 EPHA3 FGA FRZB FXYD5 GNL3L GRID2 HNRNPH2
HRH3 IFNAR1 ITM2B ITPKC KIF18B RBM6 SLC27A3 WDR26

Set: CPC012 HA1E 6H-BRD-K87573634-10.0
